Organism: Rattus norvegicus
Source: Enrichr library TG GATES 2020 (part 1 of 2)
Set type: genes differentially expressed in rat or human cells and tissues after a compound
Resource: https://toxico.nibiohn.go.jp/english/

Genes (4345):
2610008E11Rikl, 6430548M08Rikl, A26C2, Aacs, Aadac, Aasdh, Abca1, Abca3, Abcb10, Abcb11, Abcb6, Abcc6, Abcc9, Abcd1, Abcd3, Abcf3, Abcg1, Abhd10, Abhd12, Abhd14a, Abhd14b, Abhd15, Abhd17a, Abhd17c, Abhd3,
Abhd6, Abhd8, Abi1, Abi3, Ablim3, Abraxas1, Abt1, Abtb1, Abtb3, Acad10, Acad11, Acad8, Acat1, Acbd3, Acbd4, Acbd5, Acer2, Acer3, Acin1, Ackr3, Ackr4, Ackr5, Acly, Acmsd, Aco1,
Acot1, Acot12, Acot13, Acot2, Acot9, Acp3, Acp5, Acsf2, Acsf3, Acsm3, Acss2, Acss3, Actg1, Actr2, Actr2-ps1, Actr5, Acvr1, Acvr1c, Acvr2b, Adam17, Adam6, Adamts1, Adamts4, Adamts8, Adamts9,
Adap2, Adar, Adarb1, Adck2, Adcy6, Add3, Adgra3, Adgre1, Adgrf5, Adgrg1, Adgrg6, Adgrl1, Adgrv1, Adh1-ps1, Adh1c, Adh4, Adh7, Adi1, Adipor1, Adipor2, Adk, Adm, Adnp, Adnp2, Adora2a,
Adprm, Adra1b, Adra2b, Adrb2, Adss1, Aebp2, Aen, Afap1l2, Afdn, Aff4, Afg2a, Afg3l1, Afmid, Afp, Aftph, Aga, Agfg1, Aggf1, Ago1, Agpat3, Agpat4, Agtrap, Ahcy, Ahcyl1, Ahnak,
Ahsp, Aida, Aimp1, Ajuba, AK3L2-PS, Ak4, Akap12, Akap13, Akap17a, Akap7, Akap8l, Akirin1, Akirin2, Akr1c19, Akr1c3, Akr1c8, Akr1d1, Akr1e2, Akr7a3, AKR7A5, Akt1, Aktip, Alad, Alas1, Alas2,
Aldh1l1, Aldh3a2, Aldh5a1, Aldh6a1, Aldh9a1, ALDR5, Alg10, Alg5, Alkbh1, Alkbh2, Alpl, Alyref, AMD2, Amfr, Amigo2, Amigo3, Ammecr1l, Amotl1, Amotl2, Amt, Amy1, Amz2, Anapc1, Anapc10, Anapc16,
Anapc2, Anapc4, Anapc5, Anapc7, Angel1, Angpt2, Angptl2, Angptl4, Angptl6, Ankfy1, Ankh, Ankhd1, Ankib1, Ankmy2, Ankrd1, Ankrd10, Ankrd13c, Ankrd17, Ankrd24, Ankrd33b, Ankrd44, Ankrd46, Ankrd49, Ano6, Ano7,
Ano9, Anpep, Antkmt, Anxa1, Anxa2, Anxa4, Anxa5, Dao, Ap1ar, Ap1s1, Ap1s2, Ap2a2, Ap2m1, Ap2s1, Ap3m1, Ap3s2, Ap4s1, Ap5s1, Apaf1, Apba3, Apbb2, Apbb3, Apex1, Api5, Aplp2,
Apmap, Apol9a, Apon, App, Appbp2, Aqp1, Aqp7, Araf, Arap1, Areg, Arel1, Arf3, Arf4, Arf6, Arfip2, Por, Arfrp1, Arhgap1, Arhgap12, Arhgap15, Arhgap17, Arhgap18, Arhgap22, Arhgap24, Arhgap25, Arhgap35,
Arhgap42, Arhgap5, Arhgdib, Arhgef1, Arhgef10, Arhgef15, Arhgef18, Arhgef26, Arhgef3, Arid1a, Arid2, Arid3b, Arid4a, Arid4b, Arid5a, Arid5b, Arih1, Arl2bp, Arl4a, Arl5a, Arl5c, Arl6, Arl6ip4, Arl6ip5, Arln,
Armc9, Armcx1, Armcx2, Armcx3, Armcx4, Arpc5, Arpin, Arpp19, Arrb1, Arrb2, Arrdc2, Arrdc3, Arrdc4, Arsa, Arsb, Art4, As3mt, Asah1, Asb13, Ash1l, Asl, Asns, Asph, Asxl1, Asxl2,
Atad2, Tat, Atf1, Atf3, Atf4, Atf7ip, Atg10, Atg13, Atg16l1, Atg16l2, Atg9a, Atl1, Atl2, Atl3, Atmin, Atox1, Atp11a, Atp11c, Atp13a2, Atp1a1, Atp1b1, Atp2a2, Atp2c1, Atp6ap2, Atp6v0a2,
Atp6v0e2, Atp6v1b2, Atp8b2, Atp9a, Atpaf1, Atrn, Atrnl1, Atrx, Atxn1l, Atxn2l, Atxn3, Atxn7, Atxn7l1, Atxn7l3b, Aup1, Avl9, Axin2, Axl, AY036118, Azin1, Azin2, B3galnt1, B3galt4, B3glct, B3gnt2,
B4galnt1, B4galt1, B4galt5, Babam1, Bace1, Bad, Bag1, Bag3, Bag4, Bag5, Baiap2, Baiap2l1, Bambi, Basp1, Batf, Batf2, Baz1a, Baz1b, Baz2b, Bbc3, Bbox1, Bbs2, Bbs7, Bbs9, Bcap29,
Bcar1, Bckdha, Bckdhb, Bckdk, Bcl10, BCL2A1A, Bcl2l1, Bcl2l11, Bcl2l2, Bcl3, Bcl6, Bcl6b, Bcl7b, Bclaf1, Bclaf3, Bcor, Bcr, Bdh1, Bdp1, Bet1l, Bfar, Bhlha15, Bhlhe40, Bhmt2, Bicd2,
Birc2, Bkgd, Blcap, Bloc1s4, Bloc1s6, Bltp2, Bltp3a, Blvra, Bmal1, Bmf, Bmp2k, Bmp4, Bmp5, Bmp8a, Bms1, Bmyc, Bnip3l, Borcs7, Bpgm, Bptf, Brat1, Brcc3, Brcc3-ps7, Brd1, Brd10,
Brd3, Brd4, Brd8, Brf2, Bri3, Brix1, Brpf1, Bscl2, Btaf1, Btbd1, Btbd10, Btbd2, Btbd3, Btbd6, Btd, Btg1, Btg2, Btg3, Bud13, Bysl, Bzw1, C10h17orf58, C10h17orf75, C10h1orf35, C11h21orf91,
C11h3orf70, C12h12orf76, C130050O18Rikl, C13h1orf21, C15h14orf119, C15h14orf93, C1h10orf88, C1h19orf12, C1h19orf33, C1h19orf48, C1h6orf120, C1qbp, C1qtnf1, C1qtnf2, C1qtnf7, C20h6orf136, C2cd2, C2cd2l, C2cd5, C2h1orf52, C2h4orf33, C3h11orf96, C4h2orf42, C5ar1, C5h1orf50,
C8h11orf71, C8h3orf18, C9h2orf69, Ca14, Ca3, Ca8, Cab39l, Cabin1, Cables1, Cacul1, Calcrl, Cald1, Calhm2, Calml4, Calu, Camsap2, Camsap3, Cant1, Canx, Capn1, Capn15, Capn2, Capn5, Card10, Carm1,
Cars2, Cask, Casp2, Casp3, Casp4, Casp7, Casp8, Casp8ap2, Cast, Castor2, Cav2, Cavin2, Cblb, Cblc, Cbll1, Cbr4, Cbx6, Cbx8, Cby1, Ccar1, Ccdc107, Ccdc117, Ccdc120, Ccdc124, Ccdc137,
Ccdc167, Ccdc174, Ccdc28a, Ccdc50, Ccdc59, Ccdc6, Ccdc68, Ccdc80, Ccdc85c, Ccdc86, Ccdc91, Ccl20, Ccl21, Ccl26, Ccl3, Ccl4, Ccl7, Ccn1, Ccn2, Ccnd2, Ccng1, Ccng2, Ccnh, Ccni, Ccnl2,
Ccnt2, Ccny, Ccpg1, Ccr1, Ccrl2, Cd163, Cd1d1, Cd200r1, Cd200r1l, Cd2bp2, Cd320, Cd38, Cd4, Cd40lg, Cd44, Cd47, Cd53, Cd55, Cd59b, Cd69, Cd83, Cd86, Cd93, Cd99l2, Cdadc1,
Cdc26, Cdc27, Cdc42ep1, Cdc42ep2, Cdc42ep3, Cdc42ep5, Cdc42se1, Cdca4, Cdh17, Cdh2, Cdip1, Cdipt, Cdk12, Cdk13, Cdk14, Cdk17, Cdk19, Cdk20, Cdk2ap1, Cdk5rap3, Cdk9, Cdkal1, Cdkn1a, Cdkn1b, Cdkn2aip,
Cdkn2c, Cds1, Cds2, Ceacam1, Cebpb, Cebpd, Cebpz, Cela1, Cemip2, Cenpb, Cenpl, Cep120, Cep15, Cep152, Cep164, Cep170, Cep19, Cep250, Cep44, Cep68, Cep85, Cep95, Cerk, Cers2, Cers6,
Ces1d, Ces1e, Cetn2, Cfap36, Cfap410, Cfhr4, Cfl2, Cflar, CGCT, Cgnl1, Cgrrf1, Ch25h, Chac1, Champ1, Chchd10, Chchd6, Chd1, Chd2, Chd4, Chd6, Chd7, Chdh, Chfr, Chi3l1, Chic2,
Chka, Chlsn, Chmp3, Chn1, Chn2, Chordc1, Chpf2, Chpt1, Chsy1, Chuk, Ciao2a, Ciapin1, Cib2, Cibar1, Cic, Cidea, Cidec, Cilk1, Cinp, Cipc, Cirbp, Cish, Cited2, Cks2, Clasp1,
Clasrp, Clcn3, Clcn5, Cldn10, Cldn12, Cldn14, Cldn3, Clec10a, Clec14a, Clec4a1, Clec4a2, Clec4a3, Clec7a, Clic1, Clic4, Clint1, Clip2, Clk1, Clk2, Clk3, Clk4, Cln3, Cln5, Cln6, Clock,
Clptm1l, Clu, Cmas, Cmpk1, Cmtm3, Cmtm6, Cnbp, Cndp1, Cnih1, Cnih4, Cnksr3, Cnnm2, Cnnm3, Cnot2, Cnot4, Cnot6, Cnot9, Cnpy2, Cnrip1, Cnst, Coa3, Coa4, Coa5, Coa7, Coasy,
Cog7, Col18a1, Col1a1, Col1a2, Col4a2, Col4a5, Colec11, Colgalt1, Commd10, Comtd1, Copg1, Copg2, Cops3, Cops6, Cops7a, Copz1, Copz2, Coq10b, Corin, Coro1c, Coro7, Cotl1, Cox15, Cox16, Cox5a,
Cpd, Cped1, Cpne3, Cpne8, Cpox, Cpped1, Cpq, Cpsf2, Cpsf3, Cpsf6, Cpsf7, Cpt1a, Cpt1b, Cptp, Cr1l, Crb3, Crcp, Creb5, Crebbp, Crebl2, Crebrf, Crebzf, Creg1, Creld2, Crem,
Crip2, Crtc2, Crybg3, Crym, Cryz, Csad, Csf1, Csf1r, Csf2, Csgalnact1, Csk, Csnk1a1, Csnk1d, Csnk1e, Csnk1g2, Csnk1g3, Cspp1, Csrnp1, Csrnp2, Csrnp3, Cst3, Cstf1, Cstf2t, Cstf3, Ctbp1,
Ctbp2, Ctcf, Ctdp1, Ctdsp2, Ctdspl, Ctdspl2, Cth, Ctla2a, Ctnnal1, Ctnnbip1, Ctps1, Ctps2, Ctsa, Ctsb-ps, Ctsd, Ctsf, Ctsl, Cttn, Cttnbp2nl, Ctu2, Cuedc2, Cul3, Cul5, Cux1, Cux2,
Cwc22, Cwf19l2, Cx3cl1, Cxcl1, Cxcl10, Cxcl11, Cxcl12, Cxcl16, Cxcl2, Cxcl3, Cxcl6, Cxcl9, Cxcr2, Cxcr4, Cxcr5, Cxhxorf38, Cxxc1, Cxxc5, Cyb561, Cyb561a3, Cyb561d2, Cyb5b, Cyb5r3, Cyfip2, Cyp1a2,
Cyp2d4, Cyp2j3, Cyp2j4, Cyp2t1, Cyp39a1, Cyp3a18, Cyp4b1, Cyp4f4, Cyp7a1, Cyp7b1, Cyp8b1, Cyria, Cyth1, Cyth2, Cyth3, Cyyr1, Czib, Daam1, Dab1, Dab2ip, Dad1, Dag1, Daglb, Dap3, Dapk1,
Dapp1, Dars2, Daxx, Dbndd2, Dbr1, Dbt, Dcaf11, Dcaf15, Dcaf17, Dcaf6, Dcaf7, Dcaf8, Dclre1a, Dcp2, Dctn1, Dctn4, Dcun1d4, Dcun1d5, Ddah1, Ddhd2, Ddi2, Ddit3, Ddit4, Ddost, Ddrgk1,
Ddx17, Ddx18, Ddx20, Ddx21, Ddx28, Ddx39a, Ddx39b, Ddx3x, Ddx3x-ps1, Ddx5, Ddx50, Ddx52, Ddx60, Decr2, Dedd2, Cdk4, Dennd2a, Dennd2d, Dennd4b, Dennd5a, Deptor, Dera, Dgcr8, Dgka, Dgkq,
Dgkz, Dglucy, Dhcr7, Dhdds, Dhfr, Dhrs4, Dhrs7, Dhtkd1, Dhx16, Dhx36, Dhx40, Dhx58, Dhx8, Dicer1, Dido1, Dio3, Dipk2a, Dixdc1, Dkc1, Dlc1, Dlg3, Dlgap1, Dll1, Dmgdh, Dmpk,
Dnaaf9, Dnaja1, Dnaja2, Dnaja3, Dnajb1, Dnajb11, Dnajb2, Dnajb4, Dnajb5, Dnajb9, Dnajc10, Dnajc12, Dnajc19, Dnajc22, Dnajc4, Dnajc9, Dnase1l3, Dnmbp, Dnmt3a, Dock5, Dock6, Dolk, Donson, Dot1l, Dpagt1,
Dpf2, Dpf3, Dpp4, Dpp7, Dpp8, Dpp9, Dpt, Dpy19l1, Dpy19l3, Dpy19l4, Dpy30, Dpyd, Dpys, Dpysl2, Dram1, Drap1, Drosha, Dsc2, Dsg2, Dstl1, Dtd1, Dtd2, Dtl, Dtnbp1, Dtx3l,
Dtx4, Dtymk, Dusp1, Dusp10, Dusp2, Dusp22, Dusp5, Dusp6, Dusp7, Dusp8, Dut, Dym, Dync1h1, Dynll2, Dynlt2b, Dynlt3, Dyrk1a, Dyrk2, E2f1, E2f5, E2f6, Ebag9, Ebi3, Ebpl, Echdc2,
Echdc3, Ecscr, Ecsit, Edc3, Edc4, Edem1, Edem2, Edn1, Ednrb, Edrf1, Eea1, Eed, Eef1e1, Eef2k, Eeig2, Efhd2, Efna1, Efr3a, Egfl7, Egln1, Egr1, Egr2, Egr4, Ehd3, Lbp, Ehhadh,
Ehmt2, Ei24, Eid1, Eid2, Eif1-ps3, Eif1a, Eif1ad, Eif1b, Eif2ak2, Eif2ak3, Eif2b1, Eif2b3, Eif2d, Eif2s1, Eif3a, Eif3d, EIF3J1, Eif4a3, Eif4e2, Eif4e3, Eif4ebp1, Eif4ebp2, Eif5b, Eif6, Elavl1,
Elf1, Elf2, Elf3, Elk4, Ell2, Elof1, Elovl5, Elp4, Emc1, Emc10, Emc6, Emc9, Emcn, Emd, Eml1, Eml4, Emp1, Emsy, Enc1, Enpp1, Enpp2, Ensa, Entpd4, Entpd5, Entrep1,
Eola1, Ep300, Epas1, Epb41, Epb41l1, Epb41l5, Epc1, Epc2, Epha2, Epha4, Ephb3, Ephb4, Epm2aip1, Epn1, Eppk1, Eps15l1, Ercc6, Ergic1, Ergic2, Eri2, Erlec1, Erlin2, Ermp1, Ero1a, Ero1b,
Erp29, Erp44, Errfi1, Esam, Esf1, Esrrg, Ess2, Etaa1, Etf1, Etnk2, Ets1, Ets2, Etv6, Eva1b, Evi5, Exd2, Exo5, Exoc3l2, Exosc1, Ext1, Ext2, Extl1, Extl2, Extl3, Ezh1,
Ezh2, Ezr, F11r, F2r, F3, F8, F9, Fabp12, Fabp4, Fads1, Fads2, Faf2, Fahd1, Fam107b, Fam110a, Fam110b, Fam110c, Fam117a, Fam117b, Fam124a, Fam13b, Fam149a, FAM149B, Fam151b, Fam167b,
Fam171a1, Fam193a, Fam193b, Fam204a, Fam20b, Fam20c, Fam216a, Fam220a, Fam222a, Fam234a, Fam241b, Fam43a, Fam53b, Fam76b, Fam89a, Fam8a1, Fam98a, Far1, Fasn, Fastk, Fastkd5, Fat1, Fat4, Fblim1, Fbln5,
Fbn1, Fbrsl1, Fbxl12, Fbxl17l1, Fbxl20, Fbxl22, Fbxl3, Fbxl4, Fbxl5, Fbxo21, Fbxo25, Fbxo27, Fbxo28, Fbxo30, Fbxo32, Fbxo34, Fbxo38, Fbxo45, Fbxo46, Fbxo8, Fbxo9, Fbxw2, Fbxw5, Fcgr2b, Fcgrt,
Fchsd2, Fdps, Fdxacb1, Fdxr, Fem1a, Fen1, Ferry3, Fev, Fga, Fgd4, Fgd5, Fgf1, Fgf21, Fgf23, Fgfr1op2, Fgfr2, Fgfr3, Fgl2, Fig4, Filip1l, Fip1l1, Fitm2, Fiz1, Fjx1, Fkbp11,
Fkbp1a, Fkbp2, Fkbp3, Fkbp4, Fkbp5, Fkbp9, Fkbpl, Fkrp, Fktn, Flad1, Flcn, Flii, Flt1, Flywch1, Fmnl2, Fmo1, Fmo4, Fn3krp, Fnbp4, Fndc3b, Fndc4, Fnip2, Fnta, Pfas, Fosb, Fosl1,
Fosl2, Foxa2, Foxa3, Foxf1, Foxh1, Foxk2, Foxn2, Foxo3, Foxp1, Foxq1, Foxs1, Fpgt, Frat2, Frg1, Frmd4b, Frmd6, Frrs1, Fryl, Fsaf1, Fstl1, Fto, Ftsj3, Fubp1, Fuca1, Fuca2,
Fundc1, Furin, Fut4, Fxn, Fxr1, Fxyd6, Fyco1, Fzd4, Fzr1, G0s2, G3bp2, Gaa, Gabbr1, Gabpb1, Gadd45a, Gadd45b, Gadd45g, Gadd45gip1, Gadl1, Galm, Galnt1, Galnt11, Galnt18, Galnt2, Galnt4,
Galnt6, Ganab, Gar1, Garre1, Gas2l1, Gas5, Gas6, Gask1b, Gata4, Gata6, Gatad2a, Gatad2b, Gatb, Gatc, Gatm, Gba1, Gbp2, Gbp7, Gcdh, Gch1, Gchfr, Gcn1, Gcnt1, Gcnt2, Gcsh,
Gde1, Gdf11, Gdf15, Gdi2, Get1, Gfap, Gfod2, Gfpt2, Gga2, Ggcx, Ggh, Ggnbp2, Ggps1, Ggta1, Ghitm, Ghrl, Gid4, Gigyf2, Gimap5, Gin1, Giot1, Gipc3, Git2, Gjb2, Gjd3,
Gkap1, Gla, Glb1, Glcci1, Glg1, Glmp, Glo1, Glod4, Glrx, Glrx2, Gls2, Gls, Glt8d1, Glud1, Glyat, Glyatl2, Glyctk, GM10125, GM10698, GM14744, GM20498, GM20517, GM28035, Gm2a, GM38431, Gmcl1,
Gmeb2, Gmip, Gmnn, Gmppb, Gna11, Gna12, Gnai2, Gnai3, Gnas, Gnb1, Gnb4, Gng10, Gngt2, Gnl2, Gnl3, Gnmt, Gnpat, Gnpda1, Gnpnat1, Gnptab, Gnptg, Gns, Golim4, Golm1, Golph3l,
Golt1a, Gopc, Gorab, Gorasp1, Gosr1, Got2, Gpam, Gpat4, Gpatch11, Gpatch2, Gpatch4, Gpatch8, Gpbp1, Gpcpd1, Gpd1l, Gpd2, Gphra, Gpld1, Gpm6a, Gpr107, Gpr137b, Gpr146, Gpr155, Gpr15lg, Gpr19,
Gpr37, Gpr4, Gpr68, Gps1, Gpsm2, Gpt2, Gpx7, Gramd2b, Gramd4, Grem2, Grhl1, Gripap1, Grk5, Grk6, Grn, Grpel2, Grtp1, Gsdmd, Gsk3b, Gsr, Gsta3, Gstm7, Gstt2, Gtf2b, Gtf2f1,
Gtf2h4, Gtf2i, Gtf3a, Gtf3c4, Gtf3c6, Gtpbp1, Gtpbp4, Gucd1, Gucy1b2, Gucy2c, Gulo, Gusb, Gyg1, Gypc, Gzf1, H1f0, H1f6, H2al2l, H2AW, H2ax, H3c1, H4cl1, H6pd, Habp4, Hacd1,
Hacd3, Hacl1, Hacl2, Hamp, Hapstr1, Has2, Havcr1, Hbb-b1, Hbegf, Hcfc2, Hdac3, Hdac6, Hddc3, Hdip1, Heatr1, Heatr6, Hectd1, Hectd2, Hectd3, Hectd4, Hecw2, Heg1, Helb, Helq, Helz2,
Herc3, Herc4, Herc6, Herpud2, Hes1, Hexb, Hexd, Hexim1, Hexim2, Hfe, Hgh1, Hhex, Hibch, Hif1a, Higd1a, Hikeshi, Hinfp, Hip1, Hipk1, Hipk2, Hirip3, Hivep1, Hivep2, Hjv, Hk1,
Hlcs, Hlx, Hm13, Hmbs, Hmces, Hmg20a, HMGB1-PS7, Hmgcr, Hmox1, Hmx1, Hnf1a, Hnf4a, Hnrnpa2b1, Hnrnpd, Hnrnpdl, Hnrnpf, Hnrnph1, Hnrnpu, Hoga1, Homer1, Hook1, Hoxb2, Hpf1, Hps1, Hps6,
Hrk, Hs2st1, Hs6st1, Hscb, Hsd11b1, Hsd17b10, Hsd17b11, Hsd17b12, Hsd17b13, Hsd17b2, Hsd17b6, Hsf2, Hspa14, Hspa4l, Hspb6, Hspb8, Htra1, Hus1, Hyal2, Hyal3, Hycc2, Hyi, Hykk, Hyou1, Iars2,
Icam1, Icam5, Ice1, Icoslg, Id2, Id3, Id4, Ide, Idh1, Idi1, Ids, Ier2, Ier3, Ier5, Iffo2, Ifih1, Ifit3, Ifnar1, Ifnar2, Ifng, Ifngr2, Ifnlr1, Ifrd1, Ifrd2, Ift140,
Ift27, Ift38, Ift46, Ift70b, Iftap, Igf2bp3, Igf2r, Igfbp1, Igfbp3, Igg-2a, Igip, Iglc1, Igsf10, Igsf11, Igsf5, Igtp, Ikbip, Ikzf4, Ikzf5, Il10, Il10ra, Il10rb, Il13ra2, Il15, Il18bp,
Il1a, Il1b, Il1r1, Il1r2, Il1rap, Il1rn, Il23a, Il2ra, Il2rg, Il4r, Il6, Il6r, Il6st, Il7r, Ildr2, Ilf2, Ilf3, Imp3, Impact, Inava, Ing1, Ing2, Ing3, Inhbb, Inhbc,
Inhbe, Inip, Ino80, Ino80d, Inpp1, Inpp4a, Inpp5b, Inppl1, Insig1, Insr, Ints1, Ints12, Ints14, Ints2, Ints6, Ip6k1, Ip6k2, Ipmk, Ipo11, Ipo13, Ipo5, Ipo7, Ipp, Iqcc, Iqsec1,
Irak1, Irak2, Irak3, Ireb2, Irf1, Irf2bp2, Irf2bpl, Irf6, Irf9, IRGM1, Irgm2, Irgq, Irs2, Irs3, Irx1, Isg15, Isg20, Islr, Isoc1, Ist1, Isy1, Itfg2, Itga5, Itga6, Itga7,
Itga9, Itgal, Itgax, Itgb1bp1, Itgb1bp2, Itgb3bp, Itgb5, Itgb6, Itpkc, Itpr2, Itprid2, Itsn1, Iws1, Iyd, Jak2, Jam2, Jarid2, Jcad, Jchain, Jdp2, Jmjd1c, Jmjd6, Jmjd8, Jun, Junb,
Jund, Kalrn, Kank1, Kank2, Kansl1, Kansl2, Kansl3, Kat14, Kat2b, Kat5, Kat6a, Kat6b, Kat7, Katnb1, Kbtbd2, Kcne4, Elk3, Kcnj14, Kcnj8, Kcns3, Kctd13, Kctd20, Kctd3, Kctd5, Kctd6,
Kdelr2, Kdm1a, Kdm2a, Kdm3a, Kdm5a, Kdm5b, Kdm6a, Kdm6b, Kdm7a, Kdm8, Kdr, Kdsr, Keap1, Khdc4, Khdrbs1, Khk, Khnyn, Kiaa0232, Kiaa0319l, Kiaa1191, Kiaa1671, Kidins220, Kif18a, Kif18b, Kif21a,
Kifap3, Kin, Kitlg, Klc1, Klf10, Klf11, Klf12, Klf15, Klf2, Klf3, Klf4, Klf5, Klf6, Klf7, Klf9, Klhdc2, Klhdc3, Klhl15, Klhl18, Klhl2, Klhl22, Klhl23, Klhl24, Klhl42, Klhl9,
Klrg1, Kmt2a, Kmt2e, Kmt5a, Kmt5b, Kng2, Kpna4, Krcc1, Krr1, Krt18, Krt79, Krtcap2, Kti12, Ktn1, Kxd1, Kyat3, Lage3, Lama3, Lamc1, Lamc2, Lamp1, Lamtor2, Lamtor3, Lancl1, Lap3,
Large1, Lats1, Lats2, Lbhd2, Lclat1, Lcmt1, Lcmt2, Lcn2, Ldaf1, Ldah, Ldhb, Ldhd, Ldlrad4, Lect2, Lemd3, Leng1, Leprot, Letm1, Lgals3bp, Lgals8, Lgr4, Lhfpl1, Lhfpl2, Lhpp, Lhx2,
Lig4, LILRB4A, Lime1, Limk2, Lims2, Lin52, Lin54, Lin7c, Lipa, Lipt2, Litaf, Llph, Lman1, Lman2, Lman2l, Lmcd1, Lmna, Lmnb2, Lmo2, Lmo7, Lmtk2, Lnx2, LOC100361067, LOC100365089, LOC100909729,
LOC100909803, LOC100909928, LOC100910286, LOC100910424, LOC100910427, LOC100910558, LOC100911221, LOC100911534, LOC100911553, LOC100912002, LOC100912041, LOC100912167, LOC100912449, LOC100912606, LOC100913005, LOC102546992, LOC102547700, LOC102548205, LOC102548944, LOC102549726, LOC102550246, LOC102550606, LOC102551473, LOC102552284, LOC102552343,
LOC102552369, LOC102553917, LOC102554026, LOC102554481, LOC102554630, LOC102554695, LOC102554796, LOC102555377, LOC102555400, LOC102555644, LOC102555913, LOC102557498, LOC257650, LOC501038, LOC683192, LOC684841, Loxl1, Loxl2, Lpar6, Lpcat1, Lpgat1, Lpin2, Lpin3, Lpp, Lrat,
Lratd2, Lrch1, Lrch3, Lrg1, Lrif1, Lrig3, Lrp1, Lrp11, Lrp12, Lrp2, Lrp3, Lrp5, Lrp6, Lrpap1, Lrrc24, Lrrc28, Lrrc32, Lrrc41, Lrrc45, Lrrc47, Lrrc75a, Lrrc8d, Lrrfip1, Lrrfip2, Lrrn3,
Lsg1, Lsm10, Lsm11, Lsm14a, Lsm2, Lsr, Ltap1, Ltbp1, Ltbr, Ltn1, Lto1, Ltv1, Luc7l1, Luc7l3, Lurap1l, Luzp1, Ly75, Ly86, Lynx1, Lypd8l1, Lypla1, Lyplal1, Lyrm1, Lyrm2, Lysmd1,
Lysmd3, Lysmd4, Lyst, Lyve1, Lztfl1, Lztr1, Lzts3, Macir, Macrod1, Macroh2a2, Mad2l1bp, Madd, Maf1, Maff, Mafg, Mafk, Magee1, Mageh1, Magi3, Magohb, Magt1, Mak16, Maml1, Man1a2, Man1b1,
Man1c1, Man2a1, Man2b1, Man2c1, Manba, Manea, Maoa, Maob, Map2k2, Map2k5, Map3k14, Map3k20, Map3k3, Map3k4, Map3k6, Map3k8, Map4k3, Map4k5, Mapk14, Mapk6, Mapk8, Mapk8ip1, Mapk9, Mapkapk2, Mapkapk3,
Mapre1, Marcks, Mark2, Mark3, Mast4, Mat1a, Mat2a, Mbd1, Mbd3l1, Mbd6, Mbip, Mblac1, Mbnl1, Mboat1, Mbtps1, Mcam, Mcl1, Mcm10, Mcm3ap, Mcm9, Mdc1, Mdfic, Mdh1, Mdm2, Mdm4,
Mdn1, Mdp1, Me1, Me3, Mea1, Mecom, Mecp2, Med1, Med13, Med13l, Med15, Med17, Med27, Med4, Med6, Med7, Medag, Mef2a, Mef2c, Mef2d, Meis2, Men1, Meox2, Mest, Mettl14,
Mettl16, Mettl26, Mettl5, Mettl6, Mettl9, Mex3c, Mfap3, Mfsd1, Mfsd11, Mfsd12, MFSD14A, Mfsd2a, Mfsd6, Mgam, Mgat2, Mgat4b, Mgll, Mgst2, Mib2, Mical2, Micall1, Micu1, Micu3, Mid1ip1, Mideas,
Midn, Mier3, Mif, Miga2, Mims1, Mims2, Mindy1, Mindy2, Mink1, MINUTE, Mios, Mipep, Mitd1, Mkln1, Mkrn2, Mlec, Mlf2, Mlh3, Mllt11, Mmd, Mmd2, Mmgt1, Mmgt2, Mmp12, Mmp15,
Mmp19, Mmp8, Mmp9, Mmrn2, Mms22l, Mmut, Mnat1, Mnd1, Mob3a, MOBQ2, MOBQ4, Mocs2, Mon1a, Morc3, Mospd3, Mpeg1, Mphosph10, Mphosph6, Mphosph8, Mpi, Mplkip, Mppe1, Mprip, Mpst, Mpv17l2

Set: 3hr cycloheximide
